Organism: Homo sapiens
Source: Harmonizome dataset LINCS L1000 CMAP Signatures of Differentially Expressed Genes for Small Molecules
Set type: small molecule perturbation
Association: gene-small molecule associations by differential expression of gene following small molecule perturbation
Measurement: gene expression by L1000 assay

Increased expression (99):
RBM5 TFAP2B ATF3 ZFAND6 CDKN1A TNIK MPO N4BP2L2 SRSF7 CNOT4 EGR2 ZNF451 GOLGA4 KCNJ16 PLK2 TNFAIP3 REV3L DMTF1 EPCAM DUSP6 SRSF6 AREG ARHGAP29 THUMPD2 CCNL1
ING3 TACSTD2 IGHD FOSB EREG INTS6 GADD45A DUSP4 TXNL4B FXYD2 PDE4B ARID4B PAXBP1 CDS1 CLK4 MCM7 CHST2 RRP12 NFKBIA U2SURP EGF LOC100505650 EGR1 RGS2 RELB
PMAIP1 CCND2 CXCL8 DDX10 NFIL3 NAA16 H2BC8 RPP38 JUNB KLF6 CD44 PHLDA1 EGR3 DNMBP PPP1R15A LTF TIPARP DZIP3 IER5 RSRC2 E2F2 DTL PTBP2 VCPKMT TUFT1
PHLDA2 GATA3 UBR4 PDLIM5 DDB2 NR4A2 BTG3 RAE1 TIMM22 IER2 MAPKAPK5 HNRNPD PER2 1060P11.3 GDF15 RRP8 DUSP5 PER1 H1-2 EZH2 RGS1 CLDN10 CDC6 JUN

Decreased expression (123):
- CTSZ (cathepsin Z)
- SEL1L3 (SEL1L family member 3)
- B3GNT1
- PSD3 (pleckstrin and Sec7 domain containing 3)
- ATP1B3 (ATPase Na+/K+ transporting subunit beta 3)
- PLA2G2A (phospholipase A2 group IIA)
- TUBB2B (tubulin beta 2B class IIb)
- SERPINH1 (serpin family H member 1)
- IDH1 (isocitrate dehydrogenase (NADP(+)) 1)
- LGALS3BP (galectin 3 binding protein)
- ABHD2 (abhydrolase domain containing 2, acylglycerol lipase)
- FABP5 (fatty acid binding protein 5)
- RPS6KA1 (ribosomal protein S6 kinase A1)
- LPCAT4 (lysophosphatidylcholine acyltransferase 4)
- SERPINF1 (serpin family F member 1)
- MGAT4B (alpha-1,3-mannosyl-glycoprotein 4-beta-N-acetylglucosaminyltransferase B)
- HSPA1A (heat shock protein family A (Hsp70) member 1A)
- MFAP5 (microfibril associated protein 5)
- POSTN (periostin)
- DPYSL2 (dihydropyrimidinase like 2)
- RNASE4 (ribonuclease A family member 4)
- PTPRC (protein tyrosine phosphatase receptor type C)
- P4HA1 (prolyl 4-hydroxylase subunit alpha 1)
- IL7R (interleukin 7 receptor)
- HPGD (15-hydroxyprostaglandin dehydrogenase)
- PITX1 (paired like homeodomain 1)
- LMO2 (LIM domain only 2)
- TMEM47 (transmembrane protein 47)
- BLTP2 (bridge-like lipid transfer protein family member 2)
- GREM1 (gremlin 1, DAN family BMP antagonist)
- NRN1 (neuritin 1)
- CHPT1 (choline phosphotransferase 1)
- SRPX2 (sushi repeat containing protein X-linked 2)
- PLAC8 (placenta associated 8)
- OLFM4 (olfactomedin 4)
- METTL9 (methyltransferase 9, His-X-His N1(pi)-histidine)
- HSP90B1 (heat shock protein 90 beta family member 1)
- MPZL1 (myelin protein zero like 1)
- LRRC15 (leucine rich repeat containing 15)
- DUSP7 (dual specificity phosphatase 7)
- GPX2 (glutathione peroxidase 2)
- MT1M (metallothionein 1M)
- CEMIP2 (cell migration inducing hyaluronidase 2)
- MT1X (metallothionein 1X)
- LAP3 (leucine aminopeptidase 3)
- ERBB2 (erb-b2 receptor tyrosine kinase 2)
- NR2F6 (nuclear receptor subfamily 2 group F member 6)
- DDAH2 (DDAH family member 2, ADMA-independent)
- TSKU (tsukushi, small leucine rich proteoglycan)
- RNASET2 (ribonuclease T2)
- OLFML3 (olfactomedin like 3)
- COL1A2 (collagen type I alpha 2 chain)
- FHL1 (four and a half LIM domains 1)
- ENTREP3 (endosomal transmembrane epsin interactor 3)
- CALD1 (caldesmon 1)
- STOM (stomatin)
- BACE2 (beta-secretase 2)
- LOX (lysyl oxidase)
- C6orf62 (chromosome 6 open reading frame 62)
- CTDSP2 (CTD small phosphatase 2)
- ADD3 (adducin 3)
- SLC39A14 (solute carrier family 39 member 14)
- ADCY9 (adenylate cyclase 9)
- ZIC1 (Zic family zinc finger 1)
- CLEC2B (C-type lectin domain family 2 member B)
- TSPAN13 (tetraspanin 13)
- MARCKS (myristoylated alanine rich protein kinase C substrate)
- MARCKSL1 (MARCKS like 1)
- CCNG1 (cyclin G1)
- CASP1 (caspase 1)
- COL6A1 (collagen type VI alpha 1 chain)
- IFI16 (interferon gamma inducible protein 16)
- GYG2 (glycogenin 2)
- HSD17B11 (hydroxysteroid 17-beta dehydrogenase 11)
- SFN (stratifin)
- PCYOX1 (prenylcysteine oxidase 1)
- ID1 (inhibitor of DNA binding 1)
- IFITM1 (interferon induced transmembrane protein 1)
- GLUL (glutamate-ammonia ligase)
- DPYD (dihydropyrimidine dehydrogenase)
- RETREG1 (reticulophagy regulator 1)
- ARL6IP1 (ARL6 interacting reticulophagy regulator 1)
- SERPINB5 (serpin family B member 5)
- MLLT11 (MLLT11 transcription factor 7 cofactor)
- SDC2 (syndecan 2)
- TIMP3 (TIMP metallopeptidase inhibitor 3)
- CTSB (cathepsin B)
- COL8A2 (collagen type VIII alpha 2 chain)
- FCGBP (Fc gamma binding protein)
- C1R (complement C1r)
- CANT1 (calcium activated nucleotidase 1)
- LY6E (lymphocyte antigen 6 family member E)
- FBLN1 (fibulin 1)
- HOXC6 (homeobox C6)
- RCN3 (reticulocalbin 3)
- CD99 (CD99 molecule (Xg blood group))
- LOXL1 (lysyl oxidase like 1)
- DOK4 (docking protein 4)
- FZD7 (frizzled class receptor 7)
- MFAP2 (microfibril associated protein 2)
- IL6ST (interleukin 6 cytokine family signal transducer)
- EFEMP1 (EGF-like fibulin extracellular matrix protein 1)
- GSN (gelsolin)
- DDIT4 (DNA damage inducible transcript 4)
- LAMP1 (lysosome associated membrane protein 1)
- PDIA6 (protein disulfide isomerase family A member 6)
- UCHL1 (ubiquitin C-terminal hydrolase L1)
- NEFH (neurofilament heavy chain)
- BST2 (bone marrow stromal cell antigen 2)
- ALDH3A2 (aldehyde dehydrogenase 3 family member A2)
- SLC16A1 (solute carrier family 16 member 1)
- PDIA4 (protein disulfide isomerase family A member 4)
- PDGFD (platelet derived growth factor D)
- PDLIM2 (PDZ and LIM domain 2)
- NDFIP1 (Nedd4 family interacting protein 1)
- SPON2 (spondin 2)
- G3BP1 (G3BP stress granule assembly factor 1)
- ARHGEF40 (Rho guanine nucleotide exchange factor 40)
- LEF1 (lymphoid enhancer binding factor 1)
- THAP11 (THAP domain containing 11)
- TLCD3A (TLC domain containing 3A)
- FZD2 (frizzled class receptor 2)
- CLIC5 (CLIC family member 5)

Gene set: BRD-K67506692_EI-263_HA1E_6.0_h_10.0_um
